# estrogen GSE48927 mcf7:197

Organism: Homo sapiens
Source: Enrichr library MCF7 Perturbations from GEO
Set type: genes differentially expressed in MCF7 cells after a perturbation
Resource: http://www.ncbi.nlm.nih.gov/geo/

Up-regulated or higher (361):
A4GALT ABAT ACOX2 ADAMTS9 ADCY1 ADCY9 ADM ADSL AEN AGPAT5 AHSA1 AKAP1 ALKBH2 AMD1 AMZ1 AP1B1 AP1S2 AQP2 ARHGEF26 ASB13 ASCL2 ASNSD1 ATAD2 ATP1B2 ATRIP
AUNIP B3GALNT1 BAG3 BANP BATF BAZ1A BOD1 BOP1 BRIX1 BYSL C15orf61 C2CD2L CA12 CA2 CARD10 CARD19 CASP7 CAV1 CCDC86 CCDC88C CCND1 CDT1 CEBPZ CEMIP2 CHAC1
CHAC2 CHCHD4 CHD9 CHRNE CIPC CISH CITED4 CLDN23 CLMB COA7 COLEC12 COPRS CPNE5 CSPG4 CSPP1 CTPS1 CTR9 CXCL12 CXXC5 CYP26B1 DDIAS DDIT3 DDX10 DDX21 DDX55
DEFB130A DEPTOR DHX33 DHX34 DKC1 DOK7 DPPA2 DRD5 DUS3L DUSP2 EEIG1 EGLN2 EIF4EBP1 EMC2 EMG1 EPOP EPS15L1 ERN1 ERRFI1 EXOSC4 EXOSC5 FABP4 FAM120A2P FAM216A FAM231C
FAM86C2P FAT2 FCMR FGD3 FGFRL1 FJX1 FKBP4 FLNB FOS FOXC1 FOXS1 GABRA2 GAD1 GADD45B GALNT4 GDF15 GEMIN4 GEMIN5 GEMIN6 GFOD1 GINS2 GINS3 GLA GPATCH4 GPR68
GREB1 GRPEL1 GRWD1 HEY2 HLA-DRB1 HNRNPAB HS3ST3A1 HSCB HSPB8 IFNA16 IGFBP4 IGFL3 IL17RB IPPK IRS2 IRX2 ISG20L2 ITIH1 ITPK1 JARID2 KCNF1 KCNK15 KCNK17 KCNK6 KIF13B
KLF10 KLF4 KLRK1 KMT5A KNOP1 KRT13 KRT15 KRT19 LINC01291 LOC102724190 LPCAT4 LRIG1 LTV1 LYAR MACIR MAK16 MAMLD1 MAP6D1 MBOAT1 MCM6 MED13L MESP1 MICB MIR217 MIR611
MPPED2 MREG MRPL14 MRPL32 MRPL36 MRPS2 MRPS25 MRTO4 MTFP1 MTRFR MYB MYBBP1A MYC MYEOV MYOF NABP1 NAV2 NCOR2 NDUFAF2 NDUFAF4 NEIL2 NHERF1 NHP2 NIFK NIP7
NKRF NOAZFP NOC3L NOLC1 NOP16 NOP2 NOP56 NOP58 NOPCHAP1 NPM3 NRIP1 NT5C2 NUP35 NXNL2 NXT1 OR2A5 OSMR OTOAP1 PAK1IP1 PALB2 PATE3 PDCD2L PDCD5 PDXP PEX11A
PFKFB3 PGR PHLDA1 PKIB PLD6 PLEKHA6 PMAIP1 PNO1 PNP POC1B POLR1C POLR1G POLR3K PPAN PPARGC1B PPAT PPRC1 PRAG1 PRDM12 PRMT2IP PRSS56 PTGES PTRH2 PUM3 PUS1
PUS7 QSOX2 QTRT2 RAB30 RAB31 RAPGEFL1 RARA RASGRP1 RCL1 RERG RET RLIG1 RPL29 RPP40 RRP12 RRP8 RRS1 SAC3D1 SBNO2 SCO2 SEC14L2 SELENOI SERPINF1 SFXN2 SGK3
SHB SIAH2 SLC17A8 SLC20A1 SLC22A5 SLC25A19 SLC25A28 SLC29A1 SLC2A1 SLC35F6 SLC39A14 SLC7A5 SNAPC4 SNHG1 SNHG15 SNHG17 SNHG9 SNORA13 SNORA24 SNORA57 SNORA6 SNORD12 SNORD80 SNX24 SOX3
SPACA7 SRFBP1 SRM SRSF7 ST8SIA6 STC2 SURF6 SYT12 TENT4A TEX10 TFAP4 TFF1 TGFA TGIF2 THOC5 TIFA TIGD5 TIMM8A TIMM9 TMEM120B TOP2A TOR3A TP53RK TPBG TPD52L1
TRIM47 TRIM8 TRMT1 TRMT61A TSEN2 TSEN54 TSKU TSR1 TTF2 TTL TWNK UBE2T UCK2 UGCG ULK1 URB2 UTP4 VPS9D1-AS1 WDR12 WDR46 WDR75 WDR81 WWC1 XBP1 YDJC
ZDHHC22 ZMYND19 ZNF239 ZNF26 ZNF343 ZNF442 ZNF485 ZNF696 ZNG1E ZNHIT6 ZNRF3

Down-regulated or lower (239):
ABCA1, ABCC5, ACAD11, ACKR3, ACSL1, ACTR3, ACVR1, ADI1, AHSA2P, ALCAM, ALDH1A3, ALDH5A1, ALPK3, ANKRD50, ANXA3, ARHGAP12, ARHGAP21, ARHGEF28, ARHGEF40, ARID5B, ATG14, ATOSA, ATP1B1, ATP2B1-AS1, BAMBI,
BIK, BMF, BMPR1B, BORCS5, BRINP3, BTG1, C6orf120, CBX6, CCNG2, CCNO, CD55, CDC25B, CDC42SE1, CDC50A, CDKN2B, CEMIP, CEP15, CERS4, CFLAR, CGN, CHRM1, CITED2, COBLL1, COPG1, CRACDL,
CRISPLD2, CTDSP2, CTSK, CUL4B, CYP1A1, CYP1A2, CYP1B1, CYSRT1, DAB2, DCP2, DCTN4, DIP2B, DLEU2L, DOC2B, DRC10, DYSF, EFNB2, ENC1, EPB41L5, EPHA4, FAM174B, FBXL22, FBXO11, FEZF1, FLJ43681,
FZD2, FZD6, GAREM1, GCNT1, GPKOW, GPSM2, GRAMD2B, GRB14, GRHL3, H1-2, H3C11, HCAR1, HECW2, HERC3, HEXA, HIVEP1, HMOX1, HOXD1, HSPA1A, IL1R1, INAVA, INTS8, IQGAP1, IRF2BPL, IRX5,
KBTBD11, KHNYN, KIAA0513, KIAA1217, KITLG, KLHL24, KLHL5, KRTAP5-1, LITAF, LOC541473, LYPD3, LYPD6B, MARCKS, MARF1, MCCC1, MEGF6, MEGF9, MIR1276, MIR221, MIR424, MIR450A1, MIR99A, MRTFB, MSX2, MTMR4,
MXD4, MYO5A, NEK6, NEURL1, NHSL3, NMUR2, NOTCH3, NPHP3, NR2F1, NRP1, NUAK1, OGA, OSBPL10, OSBPL8, PAX5, PDS5B, PELI1, PERP, PGCKA1, PHF21A, PIK3R3, PIK3R5, PLEKHF2, PLEKHH2, PLEKHM3,
PLK2, PPFIBP2, PPM1H, PPP1R12A, PPP3CA-DT, PRICKLE2, PRKCH, PRR15L, PTGER4, PTMA, PTPN13, PTPN21, RAB9A, RASD1, RBMS1, RDX, RFTN1, RIN2, RNF103, RNF144B, ROR2, RPRM, RSRP1, S1PR3, SACK1B,
SALL2, SALL4, SEMA3C, SERPINB1, SH3BP4, SH3RF1, SH3YL1, SHISA2, SIAE, SIPA1L2, SLC12A2, SLC14A2, SLC20A2, SLC22A23, SLC25A47, SLC2A10, SLC2A12, SLITRK6, SMARCA5, SNORA60, SNTB2, SOCS2, SOX2, SOX4, SPTSSB,
ST3GAL1, ST7-AS1, ST8SIA4, STING1, SWAP70, SYCP2, TC2N, TENM3, TFPI, TGFB3, TGFBR2, TIMP3, TLE1, TMEM45B, TNFRSF11B, TNS3, TOB2, TOGARAM1, TP53INP1, TRAM2, TRIM2, TRIM24, TSPAN9, TUFT1, UQCRBP1,
USB1, USP3, USP6, VEGFC, VTCN1, WDSUB1, WSB2, ZC3H4, ZFAND5, ZFP36L1, ZNF217, ZNF311, ZNF429, ZNF679

Study: GSE48927
